Gene list: AA-51-RY00_0.01uM
Species: Homo sapiens
Database: Harmonizome dataset NIBR DRUG-seq U2OS MoA Box Gene Expression Profiles
Description: Dose=0.01uM, Chlorambucil (Novartis, 2708)
Link: https://pubchem.ncbi.nlm.nih.gov/compound/2708
Set type: drug perturbation
Association: gene-drug perturbation associations by differential expression of gene following drug perturbation
Measurement: gene expression by RNA-seq

Increased expression (2):
COX5B, ENAM
